Organism: Homo sapiens
Source: Harmonizome dataset LINCS L1000 CMAP Chemical Perturbation Consensus Signatures
Set type: small molecule perturbation
Association: gene-small molecule associations by differential expression of gene following small molecule perturbation
Measurement: gene expression by L1000 assay

Increased expression (4):
APPBP2, NFKBIB, SIRT3, ADGRE5

Decreased expression (1):
KLHDC2

Set: SKF-104078
